# LJP008 A375 24H-NPK76-II-72-1-10

Organism: Homo sapiens
Source: Enrichr library LINCS L1000 Chem Pert
Set type: genes differentially expressed after treatment with a drug or compound
Resource: https://clue.io/

Up-regulated or higher (62):
SESN1, PDLIM5, CCN1, BTG2, LCN2, EZR, PHLDA2, SFN, PRPF4, FOS, ADRB2, HMOX1, KLF6, S100A2, INSIG1, BZW2, IER2, OLFM4, H1-2, NR4A1, P4HTM, MSMO1, DHRS2, DYRK3, SYBU,
STK38, CAPG, EPHB2, GBP1, KLF2, HSPA4L, ME3, HERPUD1, H2AC6, ADIRF, NBL1, IDI1, GDF15, TUFT1, ATF3, EGR1, H2BC12, GADD45A, STAT1, H2BC12L, ANXA3, MAFF, CDKN1A, SIK1, TNNT1,
STXBP6, H2BC5, FADS3, DUSP1, CYP51A1, TIPARP, HMGCS1, ZMAT3, GOLIM4, FOSB, TUBA4A, KRT14

Down-regulated or lower (55):
- LMNB1 (lamin B1)
- INPP5F (inositol polyphosphate-5-phosphatase F)
- MLLT11 (MLLT11 transcription factor 7 cofactor)
- WNT5A (Wnt family member 5A)
- IGFBP4 (insulin like growth factor binding protein 4)
- HOPX (HOP homeobox)
- NRP1 (neuropilin 1)
- FKBP1B (FKBP prolyl isomerase 1B)
- MAF (MAF bZIP transcription factor)
- HPGD (15-hydroxyprostaglandin dehydrogenase)
- CXCL5 (C-X-C motif chemokine ligand 5)
- STC1 (stanniocalcin 1)
- COL6A3 (collagen type VI alpha 3 chain)
- COPS7A (COP9 signalosome subunit 7A)
- PLPP3 (phospholipid phosphatase 3)
- IMPA2 (inositol monophosphatase 2)
- LY96 (lymphocyte antigen 96)
- HEY1 (hes related family bHLH transcription factor with YRPW motif 1)
- GATA3 (GATA binding protein 3)
- COL15A1 (collagen type XV alpha 1 chain)
- CD36 (CD36 molecule (CD36 blood group))
- LAMA4 (laminin subunit alpha 4)
- APP (amyloid beta precursor protein)
- TRIB2 (tribbles pseudokinase 2)
- ENO2 (enolase 2)
- CHD1L (chromodomain helicase DNA binding protein 1 like)
- ESR1 (estrogen receptor 1)
- RCAN1 (regulator of calcineurin 1)
- CCL8 (C-C motif chemokine ligand 8)
- IGFBP2 (insulin like growth factor binding protein 2)
- TBL1X (transducin beta like 1 X-linked)
- AK4 (adenylate kinase 4)
- METRN (meteorin, glial cell differentiation regulator)
- PBX1 (PBX homeobox 1)
- PDGFRA (platelet derived growth factor receptor alpha)
- EFEMP1 (EGF-like fibulin extracellular matrix protein 1)
- PODXL (podocalyxin like)
- IGFBP5 (insulin like growth factor binding protein 5)
- DPYSL2 (dihydropyrimidinase like 2)
- PTGER3 (prostaglandin E receptor 3)
- NVL (nuclear VCP like)
- FCER1A (Fc epsilon receptor Ia)
- MAP7 (microtubule associated protein 7)
- SLC5A6 (solute carrier family 5 member 6)
- NID1 (nidogen 1)
- RRM2 (ribonucleotide reductase regulatory subunit M2)
- CDK1 (cyclin dependent kinase 1)
- COL3A1 (collagen type III alpha 1 chain)
- NDN (necdin, MAGE family member)
- LAPTM4B (lysosomal protein transmembrane 4 beta)
- ALPL (alkaline phosphatase, biomineralization associated)
- TFAP2C (transcription factor AP-2 gamma)
- GALNT12 (polypeptide N-acetylgalactosaminyltransferase 12)
- MELK (maternal embryonic leucine zipper kinase)
- AQP3 (aquaporin 3 (Gill blood group))
